# GSE162739_6_v_1_bap1_mouse

Organism: Mus musculus (genes given as human orthologs)
Source: Harmonizome dataset RummaGEO Gene Perturbation Signatures
Set type: gene perturbation
Association: gene-gene perturbation associations by differential expression of genes across RNA-seq samples from NCBI GEO
Measurement: gene expression by RNA-seq

wt ev dmso mouse embryonic stem cells sample type vs bap1 ko sample type mesc (RummaGEO, )

Increased expression (461):
DDX23, SLC17A9, DSCAM, HMGXB4, TSPAN31, ARMCX1, UTRN, PIP4P2, IARS1, EEF1G, SFMBT2, GDI1, ID2, ZIC2, FHL1, ACKR3, NID1, PRELID1, HEXD, CD24, ARHGAP21, ZNF697, SCPEP1, MARCKS, ALPL,
BCOR, RHOA, EEF2, SELENOP, PIGQ, RAVER1, DOCK6, TECR, SLC10A5, DLC1, PTCH1, LYPD6B, NUCKS1, NCAM1, NOCT, TPPP3, CANX, RPL17, BAG2, CCL21, B3GNT5, RGS16, CPA6, SLC7A11, OR52D1,
DLL1, FAM177A1, TP53, PTPRQ, ACTL7A, SULF1, TMEM100, LTBP1, EZR, SERPINE2, CTNND1, OR2D2, LDHB, S100A11, RBM14-RBM4, DSG3, PGAM1, AFF1, CLDN4, RPS6KA6, WNT3, TRERF1, ILF3, NOTCH3, TGFBR1,
FABP5, SOD1, SYNGR3, JAG1, JPT2, HMGCR, MAP1B, ADAM19, ARPC1B, SPIN4, FTH1, CD109, OR10W1, DYNLL1, GTF3C1, FGFBP1, SLIT2, PKD1, FABP3, CTSA, TCF21, MTPN, CRIP1, CYP20A1, SLC3A2,
P4HB, SPAG1, CLCN7, ESRP1, SNRPN, FSCN1, CDH2, MOXD1, PNPLA8, WDR62, CLCN6, JCAD, TAOK2, TIMMDC1, FIBCD1, FXYD1, AP2B1, MSN, CDKN1B, IL2RB, CHDH, MYH9, FZR1, TSKU, MIP,
PGRMC1, PPP1R15B, CA14, OR2H2, SCN11A, LBR, VIPR1, CXADR, SRCAP, MSLN, RABGAP1L, F7, F2RL2, ID1, HMGA1, WLS, CXCL12, PXDN, SSPN, NKD2, DPP10, HSF2, CKB, UCHL1, NAAA,
TOR4A, APP, FSTL1, LRRN4, TCF20, PPIP5K2, S100B, BDH2, COPA, STMN2, ANK2, RAP1GAP2, MANEA, ADARB2, DCAF13, MAGEL2, S1PR4, COTL1, TMEM240, MCMDC2, BRIP1, LMX1B, MDM4, LIN28A, SLC12A7,
SPTY2D1, TAGLN2, SLURP1, ADAMTS1, KCNAB1, EPS15, SEC16A, SLC2A1, CREB1, H1-2, GJA1, HNRNPA2B1, NOPCHAP1, NRK, TCAF1, PKIB, TBX6, SINHCAF, FCHSD2, ALG2, GNG3, PFKFB3, DNM1L, ORAI3, PDGFD,
THBS2, LRRC15, TUG1, PFKP, SOX21, PROM1, PRDM2, SLC38A7, LRRN3, TEAD1, ADI1, RPS8, ADGRG6, SCARB2, CADM1, TP53I11, MAP2, VBP1, SMCR8, ODF2, TXN, TNFRSF14, NEO1, DBN1, KLHL13,
OGT, LARP4, BEX2, LDLR, MPG, ARHGEF9, CDHR1, CALCR, EDIL3, H3-3A, SAMD9L, CNTFR, CASTOR1, NEFL, GTF2A1, CEACAM16, TMSB4X, MEST, ZNF518B, TAPBP, RLIM, TMEM47, H2AC4, FOXO4, CBX5,
ATF7IP, ABI2, KMT2D, JARID2, P4HA1, NCSTN, CGNL1, HNMT, SLC6A6, CD164, CCDC82, VIM, VCAN, SLC2A3, NID2, SLC1A4, JAKMIP2, CRABP2, KAT7, LRATD2, RTL1, FN1, GABARAPL1, SRGAP3, RGS17,
ADNP, CRHR1, GDF3, FLNA, DMTN, DUT, GPRC5A, RPL13, KSR2, GNL3L, RPL28, IGSF1, MYADM, TRIM36, NUP88, PLEC, TFCP2L1, NRP2, UCP2, AKAP12, CBLN3, MGST2, SLC27A2, MOV10, STMN1,
YWHAE, ATP5F1B, H1-5, H1-4, SKIL, SOX11, ZFHX4, PDE1B, MOCOS, CCDC169, H3C1, RPS27A, IGF2BP2, DPYSL2, PSAT1, SPTBN2, SLC26A8, UBA1, KCNK3, MACF1, PTEN, SLC38A2, TMX4, NCAPD2, TBC1D24,
EEF1A1, RTN1, OGDH, VDAC1, SPTAN1, SLITRK5, PHF21A, C12orf57, CADPS2, F2RL1, HSPG2, FGFR2, DYRK1B, CDH9, LMNTD1, GARRE1, NOL6, YWHAZ, NABP1, DST, SGIP1, ABCC5, ELMO1, ANXA1, HYOU1,
RAP1GDS1, TNFRSF25, GAPDH, PTCH2, KDM5C, TMEM131L, PRDM11, DDB1, UBXN7, FAT1, EPHX2, GUCY1A2, MLLT11, TSPAN7, SHMT2, NDRG1, CDH3, NEGR1, CYP17A1, POF1B, TPI1, ACTG1, TUBA1A, CRKL, PRDM6,
SUSD2, UPF1, SACK1B, KITLG, SRPK2, FREM2, RAG2, JADE3, KEL, RPL32, ZNF296, DDAH2, APOBEC3H, HSD17B14, USP54, CDH13, OGDHL, LRRC8D, ZNF462, SPARC, RBP1, MFRP, SORBS1, IQGAP1, MYRF,
H3C13, PHLDB1, COCH, POU5F1, AMOT, KLHL11, EDEM1, PLTP, NOTCH1, CERCAM, HIP1, ATP2B2, NUDT21, RPL36, HES3, PLEKHG2, HHIP, GRM8, KDM6A, SERINC5, TSPAN9, CCDC85A, USP10, PSD2, SARS1,
HSD3B7, ZNF488, BRPF3, TUBA1B, TNXB, ZDBF2, WASF3, SPACA6, SEMA4B, SLC28A1, NSD1, PTN, EDNRA, BLTP1, MDC1, SLF2, PNLIP, RPL39, MRC2, MTNR1B, DPPA3, PRAG1, ACTB, KDM4C, TUBA1C,
RSAD2, LHB, ZSCAN10, PLSCR2, NSG2, MEI4, RPS13, DPYSL3, MIER2, NOTCH2, CTXN3

Decreased expression (1340):
EXOSC9 GNG10 MAP1LC3A SMYD4 GMPPA STK31 CLSTN3 HSF2BP LLGL2 MRPL18 ASF1B CZIB SOHLH2 TDP2 SIRAL2 REEP1 MARCKSL1 SMPDL3B PPP2CB AKAP1 CASP8AP2 TTC4 SRP9 WDR12 UBE2S
PEX11A CIAO2A KCNC1 PGS1 PRXL2C JTB NHEJ1 DDI2 UBE2Z CACTIN ARL6IP4 POLR2M CAVIN1 TTC14 ATPAF1 CCS SLC51A FRAT1 APOO HMOX2 ARL4D STEAP1 ABHD6 OPTN ARL4A
TRABD SLC30A2 RPP21 ACADS SCCPDH SERBP1 RAB35 TSLIG3C EIF3M TIMM10 BDH1 PRIM1 NIP7 ATG4A TMEFF1 CHRAC1 DLAT HILPDA PHYH METTL9 TMEM167A TATDN3 IFI35 RAB28 PIGF
AKAP19 GRK6 C9orf72 SMYD3 MITD1 TMEM45A TMEM70 TIMM8B BCKDHB AHSG PMEL FBXO9 AP3S1 NPM1 NAPSA RAF1 BHMT2 RAP1A ETF1 BUD23 CAPSL ATG101 TFB2M PSME2 ADA
KCTD5 RBCK1 GRPEL1 TRIM63 RIOK2 ABCF2 GLUD1 EIF2B5 OARD1 SIGIRR PSMD12 RARS1 APTX IFT27 PTPN1 GPR160 ATPAF2 DDIT4 MRPS17 PRRG2 SLC25A20 PARK7 ENO3 LRRC59 GMPR
CBY1 VAMP8 HAUS7 CLTB E2F1 SLC35B2 NFS1 HAPLN3 LZIC MRTO4 RTRAF UBXN2A SVBP BBS9 RABEPK TOMM5 ZCCHC17 ARL6 EPRS1 CSTB CBS PBDC1 WBP1L MRPS24 ADAT2
SKIC8 TMEM121 ZNF775 ADAM15 FUBP3 POLE4 CACNA2D4 PSMB6 PLEKHF1 BST2 ALOX5AP CDKN1A TXNDC5 MNAT1 CEACAM20 ZFYVE21 HYAL1 CCDC61 MTMR14 EGFL7 DDX4 TBC1D10B GLMN DNAJC12 RNASET2
MTRES1 POLR3H SNUPN WASHC3 YWHAH PRDM1 TSEN34 CDCA5 DYNLT2 RDH14 SENP3 CDPF1 CALB2 TMEM205 FXN CCNA2 FASTKD2 PLBD2 DESI1 SYCP3 SCRN2 PLEKHB1 ATP6V0A2 RHOV CCNDBP1
HAUS1 SKAP2 DBI RANBP1 ZNF239 ANO9 SSC4D TFPI FANCM SNIP1 CCDC28A RAB11FIP5 GPAT2 ORMDL2 THAP11 FAM25A SMIM14 MTG1 EVA1B ARSB GRSF1 DMGDH TMEM147 HOXC13 MPHOSPH6
ECSIT ACAA2 SNX16 NDUFS4 ABHD17C POLR3K BCAM PRCD ALDH1B1 SMIM8 OSM ECHDC1 SYS1 TSPAN4 NGDN PRMT1 RAB5A SMU1 SAC3D1 EXOC5 CIDEA DNAJC18 CNEP1R1 TDG CENPS
ANAPC2 BLVRB UBALD2 SPCS1 EMC6 NEMF NOP9 TRAPPC2L WAPL COMMD1 NIBAN2 PSME1 RPL21 PSMD3 ESF1 TASP1 TMEM35B PID1 RFC4 CALM1 ST6GALNAC4 PRMT6 GPX8 CNBP DDX52
IL11RA RFC3 LGMN TMEM123 TMBIM4 HSPB2 DNTTIP2 RCN2 UCHL3 DGAT1 BHMT PRMT3 VCPKMT ATMIN ECSCR PRRT3 KLHDC2 CNGA4 RARS2 TP53RK LPAR1 NT5C3B MRPL22 BBS5 ENTR1
BCAP29 USP1 MIB2 C8orf58 EPOP CBR4 B3GALT6 PYCR3 SYCE1 EGFL6 LIPC LAGE3 GLS2 BCAR3 GTF2H5 PECR SMYD2 URM1 PGLYRP1 GALM FAM76A NAGK NUDT4 SLC25A38 CKAP2
ARL14EPL SMARCA5 UFSP2 ANGEL2 CALHM5 SLC43A2 LRR1 EIF2B3 C1D ALKBH3 UQCR10 METRN NIF3L1 FBXO8 PDCL2 UBXN4 ARL6IP5 PLIN2 POLR2G RETSAT TENT2 CFDP1 ADSS2 ACOT8 HTRA1
UCMA COMMD3 NIFK KRT17 MED17 ANXA3 CBLC TBC1D7 NNMT DPYS RTKN ACTN4 NUDT22 HEBP2 UROD PIN4 SYNGR1 RNF17 NXN TNFRSF19 AZGP1 RTCA IER2 HECTD3 PDE12
CHRNA9 PHB2 C21orf91 MAP4K1 UBTF TMEM107 PDK3 PPP2R5D MRPL46 CHKA VMP1 GGCT EBP CENPU QPCT KLF12 NPTX2 RABGGTB PLEKHD1 TYSND1 CITED1 TRAF3IP2 PCLAF B9D1 SESN1
EIF4G1 GLOD4 CLMB ZBTB8B UNC50 GALNT2 SEC11C VCF1 FUOM CARS2 GALE MRPL20 ANKRD54 PDK1 HAGH DHRS1 POGLUT1 VWA3B TIMM29 TPMT GNB2 DEF6 SUPT4H1 FKBP10 AP1M2
B4GAT1 MCFD2 TXNDC9 IGFBP2 P3H1 SNTA1 M1AP DZANK1 MRM3 LONRF1 TMEM192 YIPF4 TOMM40 ETHE1 ZNF771 RPS19BP1 KIZ TYW5 CCSER1 CCDC22 FBXW8 MRPL55 C11orf52 CENPK TMEM238
CCND3 NT5E SRSF11 HERPUD1 FOXP4 C19orf44 PRTG HMGCL GLTP RLN3 NCEH1 CUL5 TRIM27 IFTAP INSIG1 HCCS LIPT2 PFKFB4 RAB38 MRPL47 TFPT RHEBL1 FKBP14 TRADD SERPING1
DSCC1 XXYLT1 SCAMP1 FAM185A HEATR3 AKR1B1 ZNF639 PRELID3B LANCL1 STUB1 PAIP2B SETD3 SP3 HIBADH DIS3 GDE1 NUBP1 BAP1 JMJD6 TCL1A CAPG THOP1 MNS1 CYB561D2 ALYREF
TBCB CCM2 CENPF ATF1 COG7 CRELD2 COPRS WDR26 ARPC2 AURKAIP1 ZPR1 SLC15A4 ZDHHC7 STX3 INHBA ERCC6L2 PRR5 LSM10 TRMT11 PPCS DNMT3B ENPP4 ACTR6 ZNF281 UBE2J2
ABHD4 DNAJB13 MTFR1L PUS1 YTHDF1 COG1 NUDT19 ATG3 TK1 BOLA3 DUSP14 ABHD14A PGM1 BUD31 CMC2 IRF2BPL BRIX1 MRPL35 DDC BEND4 FDX2 ALG9 NUP37 SULT4A1 TEX15
QSOX2 GPX7 AK3 LZTFL1 DEPDC7 CDK5RAP3 MYCL LRRC31 SLC5A6 ATP6V1D FANCB APLF MAP1LC3B MINDY1 DNAJC15 GINS2 PMM1 LAMC2 COA7 POLR2H MED26 MIS18BP1 SLC25A12 FKBP6 TLE5
CHAF1A CAPNS1 NSMCE1 CMTM7 VKORC1 FMR1NB AGPAT2 LRP8 TAF12 ELF3 CCNL1 PSMC3 UBE2O ERI1 FIZ1 DTWD1 STRA8 RFK CAPN10 ATP6V0D1 RHOT1 GUCA1A CFAP36 TXNDC15 NDUFS8
CRLF3 ATG5 MRPS10 SDHAF1 PTK7 EMILIN1 GET3 KHDC3L PDCD2 LARP7 CRTAP SERPINH1 DCTN1 DGKZ NDUFB8 PSMA8 VPS29 EXT2 RMDN2 PDSS1 STRAP PMEPA1 GPX2 CFAP68 SNRNP25
GEMIN6 PTPMT1 VPS36 MTDH WHAMM PALM2AKAP2 STRIP1 PKIG XTBD1 PCCB MRPL30 UNC119B SUCLA2 RABEP1 POLE3 OSBPL2 RBMS1 EPCAM ACTN3 PPIC DES STARD7 COBL HDAC6 ACAP1
RWDD1 ECHDC2 ST3GAL4 AKAP7 PPP4C PHOSPHO2 MTF2 TM4SF5 AACS TMEM185A BAG1 TSPYL2 TVP23B CRY1 AS3MT ITGB1BP1 TGM1 C10orf143 COQ7 ARIH2 IL6R RHOD RANGRF KLK10 TIMCC
ITPK1 NMRAL1 CDK1 BCLAF1 TMEM64 PSMC3IP SYCE2 PEX7 CCDC102A PSMA4 ZBTB32 MOCS2 GMNN SERPINF1 UBA5 ASL LMAN2 GGNBP2 UBE2T EFNA3 REXO2 NDUFV2 PLRG1 PLA2G10 DDX39A
GNG2 MTIF3 ANGPTL4 SEC11A HECTD1 QNG1 ARG2 PLEKHF2 HPF1 FOXA3 MAP10 NUP43 SMAD7 STK4 ZNHIT2 MANBAL HSPA4 SMDT1 FEZ2 PITX2 RP9 DCLK3 DEK OAT NDUFA2
GLA PON2 RANBP17 ARMC6 IMMP2L TICRR OOEP CALML4 ARF3 FLYWCH2 DIXDC1 DPY19L3 ZFP28 LAMP1 MALSU1 OFD1 CTSF CHCHD4 GPT2 PCSK6 PRKAR2A TTC1 RIDA APLP1 ATP23
LMNB1 IMMP1L CDX1 JKAMP CRIPTO KRT8 TBC1D15 MTARC2 THOC3 DNASE2 RBM45 BIN2 DQX1 ADH4 KLHL22 NPRL2 AK7 PITHD1 LOC107985101 MYO5C LRRC2 LDHC SARAF NELFB RPF2
RAB13 GPA33 DCTN3 SRSF4 HDAC8 ZMAT5 RIOX1 NUDC ECH1 EMC8 SDHAF4 VARS1 ZSWIM7 IDH1 ITFG1 SH3GLB1 CDC16 AKIRIN1 EMC2 SPICP3 ANAPC15 NSMCE3 PTPN11 GUSB SLX9
SCFD1 MAP2K2 RALA TEFM ITGAE MPZL1 ZNHIT6 ELAVL1 BOK CDK2AP2 BAG5 AKIP1 CYTH2 TMEM17 AIFM1 PPM1M LETM1 COPS5 MED30 RLBP1 GIPC2 HSPH1 FLVCR2 CEP104 TCF7
HSBP1 TENM3 MEIS2 DNAJC4 KLF4 EEIG1 ATF5 TM2D2 CAMKK1 WDR54 GPR180 AFG3L2 FYCO1 VPS45 NFYB FSD1 LAMTOR4 HYAL2 PARD6G VSIG2 YEATS4 RPUSD3 UNG VAPA PIM1
CCDC66 EXOSC7 POP4 RNF115 PTGES AUH C1orf52 PRKCZ SLC25A46 ALS2CL MYD88 MAD2L1 MRGPRE WWC2 USP39 NUP62CL NUDT9 RAB33A ACAT1 ADAP1 KDELR3 TSPO PABPN1 PLAA TAF13
DSE COMMD2 EEA1 VPS37A GET4 LHPP APPL2 CYB5R3 NDUFAF7 RAP1B TMEM120B NSUN2 LDLRAP1 GOLM1 RALY MINPP1 TEKT1 GORASP2 AK6 WIPI2 ISCU MTUS2 TMEM183A MCL1 TXNRD3
TUSC2 FAM216A PSMB1 RPA2 SCYL1 GTF2H1 PIN1 PSMD10 SMIM20 DYRK3 PRSS50 VAPB CDX2 CLGN SLC29A3 REC114 FOXF2 DNAJC2 GBA2 UTP18 LMNA ZNHIT3 PLCG2 CBR1 RCAN3
UBE2J1 SEPHS2 GSR MRPL33 HSDL2 TBCC SLC66A2 APIP EHD4 MTHFS ARRDC4 TCF7L2 IGF2BP3 SRP14 NUDT5 VTI1B PHLDA3 LRP11 SPESP1 OTULIN CD1D UAP1 SDHD TRNAU1AP ABCG2
NDUFAF6 KEAP1 BLOC1S2 CENPM MANBA TOR2A ADCY2 KHK RPA1 MRPS14 TTL TEX11 DPPA5 SGK1 SLC20A2 DPH3 CENPL CHTF18 PMAIP1 C19orf53 PTP4A1 HMMR LIAS AGAP3 TRAPPC2
IER3IP1 SLC4A5 GOLGA5 CD80 RAE1 SMIM33 SLC35F5 TMEM242 FBXO21 PSPC1 MRPS33 RNF7 PHF23 PPM1N MKS1 NDUFA8 TRAPPC1 CPN1 PSMC6 DRC9 KIF3A NUP85 MLANA ACADM ZNF473
RBM17 PLA2G1B ZNF454 ADRB3 CEP19 PIGX PXMP2 SMTNL2 KIF20B CMSS1 MGAT3 SPC25 RILPL2 IFT74 MOB2 TYW2 GINS3 AIFM2 DAPP1 CFAP298 IMPA2 GORASP1 TKFC C17orf67 CALD1
ACP1 CALM2 TMEM120A BAD PAWR UBTD1 CALCOCO2 CHCHD10 USP19 VEGFC POU2F3 RNF10 DOK1 LSM6 ARL2BP PPIH PFKM PTRHD1 ASF1A EIF2S2 MARCHF5 IARS2 FUCA1 KDM2B OMD
EIF3G SCP2 TBC1D10A USP16 RNF187 MYO1F RUNDC1 ZNF593 DYNC2LI1 NAA50 SH3D19 SNAP29 TJP2 NAA35 ABHD17A AK2 MRPS30 EARS2 VIT GLRX2 PRKAB1 IQCC IMPDH1 SLAMF9 ARHGEF10L
FBXW2 RASIP1 POLR1H DHX32 CXXC1 TXNL4B MARVELD3 C9orf85 CHLSN CCPG1 TTLL1 LONP1 EXOSC8 BRI3BP SNX3 RACGAP1 SHFL C1QBP SPATA24 MRPL3 GGH CHMP7 NAA38 SHCBP1 TAX1BP1
HAT1 PPP1R14D NPR1 RRS1 RNF152 IFRD1 LGALS4 NME6 HARS1 COLGALT1 SARNP TMCO1 CYB5A COMMD4 CRCP CNN3 TMEM9B ATP9A XBP1 APOBEC2 SIVA1 PNPO ATP1B1 BCKDHA TK2
CDC123 EIF5 POLR1E MRPL42 ZBTB38 GAR1 QPCTL PRXL2B CAND1 CTSC TMEM50A CATSPERZ WBP1 WTIP RHEB COQ8A ELOF1 HMGA2 PCOLCE MECR EED KYAT3 GALK2 SDF2L1 CAPN7
RAB40C RXYLT1 ABHD16A RAD9B SAA4 RPUSD1 CCDC43 GUK1 B4GALT5 ARMC1 TRMT6 WNT6 WASHC1 APOD SMC2 GNL1 ETFA MTRF1 ANXA4 ME2 PSMD6 ETV4 UBE2D2 DNAJB11 EGLN2
HORMAD1 NPEPL1 SSBP1 MFAP5 RPP30 NANS GINS1 KASH5 MPV17L NSRP1 GCSH KAT2A GHITM RNF128 CREG2 LONP2 COX11 TMEM218 KLHL8 RHCE MFSD12 CEP63 PUS7L TPST2 ELAC2
PPA1 KLK8 DDA1 NPHP1 ACOT9 PDF UMPS PPM1A FETUB UNC5B PTTG1 RCC1L SLC35B3 CHCHD6 DPP4 PGLS ILF2 DPPA4 BLVRA NFKB1 MEAF6 KPNA2 OSTN NLE1 ZNG1A
POLR1C NSMCE4A CHUK MRPS16 FAM178B RAB3IP RNASEL HINT2 DNPEP TTPA MCAT VPS37B TSNAX LIPH RBM7 SLC39A11 CDKN3 TMEM62 RCN1 COX7A1 CREB3 SSB SAR1B MPC1 GMFG
MGMT P3H4 MBIP PRSS36 ID3 DDAH1 STAT6 RPS2 NICN1 VPS28 SRM MCEE LAMTOR5 RNASEH2B CLBA1 PDXK GALNT6 TRAF4 CCDC124 HEXIM1 TEAD2 WDR41 TMED2 NDUFA11 NRDC
CUTC CCNE1 PIM3 DNAJC9 NDUFAF1 MICOS10 CD79B SLC25A15 DDX10 INSIG2 NPL CLPTM1L IRAG2 EIF3F BAMBI MRPS18C MRPS11 TMEM41A PRADC1 MTX2 SPTBN4 PKP2 RAB6A ARHGAP9 PSMB10
PIK3R2 PDIA5 HCFC2 MED7 LGALS8 SLC50A1 DMRT1 HEBP1 CLPTM1 TAF9B TRAPPC3 PLCB4 MRPS15 MLLT10 NUDT6 CCNB1 COX19 MAEL MOSPD1 FCF1 BPGM CTH PNO1 PSMA1 HACD2
FNTA SMTNL1 SELENOS PKP3 RNF181 SIRAL1 TFCP2 ANKRD24 AIMP1 SULT6B1 PLGRKT RCHY1 RIPK3 RPP40 SPINT1

Study: GSE162739
Link: https://rummageo.com/term-search?q=GSE162739
